Organism: Homo sapiens
Source: Harmonizome dataset NIBR DRUG-seq U2OS MoA Box Gene Expression Profiles
Set type: drug perturbation
Association: gene-drug perturbation associations by differential expression of gene following drug perturbation
Measurement: gene expression by RNA-seq

Increased expression (6):
- CRYAB (crystallin alpha B)
- HDAC5 (histone deacetylase 5)
- ELOB (elongin B)
- RPL35 (ribosomal protein L35)
- POLR2L (RNA polymerase II, I and III subunit L)
- NNMT (nicotinamide N-methyltransferase)

Decreased expression (3):
MOB3C, NCK2, PDXDC1

Gene list: BD-90-SE75_10uM
Dose=10uM, Rilmenidine, Imidazoline I1 Receptor Agonists targeting NISCH (Novartis, 68712)
Link: https://pubchem.ncbi.nlm.nih.gov/compound/68712
